Organism: Homo sapiens
Source: Harmonizome dataset LINCS L1000 CMAP Chemical Perturbation Consensus Signatures
Set type: small molecule perturbation
Association: gene-small molecule associations by differential expression of gene following small molecule perturbation
Measurement: gene expression by L1000 assay

Increased expression (301):
MAPK13, CCL2, USP14, MATN1, TAAR5, INO80D, LRRC36, TBXA2R, C7, PDE6G, CCL22, SFTPD, GPR4, EBF2, GRAP2, ZBTB44, AGER, ITPKC, DUSP14, SEMA3G, TBC1D2B, MAP1LC3C, ASF1B, SFTPC, ECH1,
PTGIR, SFTPA2, DRAM1, PCYOX1, TEX13B, EIF5B, ADRA2C, LRRC32, SLC17A9, LAMA3, GRM4, SH3PXD2A, AMHR2, HEG1, AAAS, AATF, REM1, DNAH2, SEMA6B, DENND2D, A4GALT, LAMP3, TRH, SERPINB13, BLMH,
PSMD11, SLC28A1, TRPC2, CHD4, GML, HTATSF1, CYP2W1, SRSF4, KCNK10, TNFSF14, PEAK1, FILIP1L, HNF1B, ANK1, PGLYRP4, EBI3, LGALS3BP, ANKRD53, PHAF1, BAG1, SLC6A11, TP53TG5, DBH, MFAP4, ABCA3,
BATF3, MAP4, ARHGEF15, C10orf95, FOXP3, HPS1, PIK3C2B, CSPG4, OVOL1, MGAT3, RPS6KA1, HDAC11, SAMD14, MXD3, ALDH18A1, SLC2A1, AOC3, GALNT2, GATAD2A, SCAMP2, DSPP, TTC39A, ZMYND10, ALOXE3, TEX28,
SLC16A8, TBX4, CD81, SLC34A2, MC1R, CDC25B, MAP4K1, TTPAL, UBTD1, HIP1, CCND3, STAT3, AQP7, ILRUN, CLN8, GPR137, HARS1, DNAH3, GP2, MUC1, KCTD17, CH25H, CNTFR, MFAP2, DHCR24,
SYNE3, SMCP, SYNPO, PTPN1, LAMA2, GFRA3, SFTPB, CELP, LILRB3, KIF1C, NYX, KRT9, PRSS23, DDX52, TUBA3D, ZFHX3, SEMA3B, IL36RN, IL3RA, TUBA8, BLTP2, CCDC28B, SLPI, DENND1C, FABP3,
NOX1, PKD1L1-AS1, PRRG4, IL22, PRPH, PSG4, ATP10A, IL21R, ALS2CL, CARMIL1, ZNF536, TMCC2, AMH, TCP10L, FDXR, EGLN2, EPS8, CASR, LRRC41, IKZF4, MORN1, PMP2, BCORL1, CUEDC1, DNAI1,
SIRT2, BMP15, DCSTAMP, AKIRIN1, HCG9, SYT2, DCP1A, ACSL5, ENTPD6, PTPN6, FMO4, TRAPPC14, FES, PA2G4, AIFM1, PTPRCAP, POU2F2, RNF24, PPT2, PIWIL2, NPR1, CSF3, KCNC3, CPSF6, DHRS3,
KMT2D, VPS13D, RARRES2, CDK12, NECTIN2, PAFAH1B3, MYBPC3, SRPRA, MAP4K2, TNS1, LINC00652, NDNF, ITGA9, SDHAP1, PCBD1, SLC6A4, TSPY1, PHACTR4, TGM5, LAMA4, POM121L2, SLC6A6, CSNK2A2, NOD2, ASXL1,
SIRT6, CXCR4, SLC22A7, GTF2F1, WNK1, INCENP, ESPN, TAL1, ZMAT3, ADIRF, RHO, CNR2, UCP2, FCN3, MKNK2, TUBG1, C3, HOXB7, OR3A3, MYDGF, CLPP, TRPV4, CHD2, SIT1, TUT1,
PIGZ, OXT, SCD, PTPRU, CCR8, PLLP, PSMC3, WNT11, GMPS, DAB2, OGFOD1, LMTK2, ZMYM3, PLD2, GJC2, PCDHA3, VWA8, PREX2, SPIB, NADSYN1, XRCC1, SLC67A1-AS, EGFR, PECR, ASH1L,
DNAI2, RPS3, SNAI1, OSMR, HTR3A, RFX2, ADCYAP1R1, VASH1, XRCC3, BAZ2A, WHRN, AP2B1, RUNX1, AQP5, VWA5A, CEP250, PTK7, WAS, BCL2L10, PKD2L1, MRAS, GGT5, ERN2, QPRT, ATP1B1,
EVX1

Decreased expression (264):
SV2B, RPS4X, PDS5B, ACTR3B, ZNF518A, PPP4R3B, FZD7, AP1AR, CPVL, BTBD8, RFPL1S, PIK3C2G, LYPD3, PUM2, TRIP4, THUMPD1, ZNF280D, DTWD1, NDUFA5, CSTA, CASD1, PCNX4, FZD3, ZNF287, UBXN2B,
SNX16, BLTP3B, CBLL1, ATF2, TRAPPC11, SCAPER, EIF4E2, NCKAP1, ZBTB14, SLC12A5, CCNT2, TRPC1, ARHGEF9, DCT, IL17A, NAP1L2, TTC33, SRF, MAN1A2, NOVA1, CD14, ZNF675, DGKB, GPN1, KIN,
TBC1D1, PCLO, TRMT13, ADAM22, DUS4L, SEC22A, IBTK, ZBED4, DCAF17, EVI2A, NAXD, NAMPT, ZNF37BP, FCN1, BMI1, KRABD4, KYNU, SLC17A7, TMEM158, VPS13A, CTBS, MAFB, RWDD3, NAA50, GABRG2,
PGGT1B, SYCP2, AIMP1, FAM149B1, KLF11, TBC1D12, PPM1E, PRPF18, GABRA4, SLC30A4, RIT2, EXT1, SCN2A, WRN, ESRRG, UBE2D1, MTHFD2L, METTL22, IMPACT, RBFOX2, ZFX, ICE2, ORC4, PICALM, FASTKD1,
NEK4, ZIC3, ERBB4, CCNB1IP1, TGFBR1, STAM2, NELL1, ZNF480, PRDM13, SMPDL3A, PMEL, TMEM268, CUX2, MAK16, FUT9, ERLIN2, ADGRA3, SLC25A13, CBFA2T2, MGAM, ANKMY2, TBC1D9, VNN2, ZNF292, ZNF248,
GLT8D1, KLHL23, GABRA1, ERI2, TMED7, BET1, RPL23AP7, IMMT, STAG1, PMCHL1, CREB1, FHIT, LOC155060, HSP90B2P, PRELID3B, CBR1, ZNF571, YRDC, S100A12, ACTL6A, STAM, PTMA, LIG4, MAPK6, C1orf21,
ANAPC13, ARHGAP12, KDM6A, NCF2, ATXN10, MAP4K3, VIPAS39, CDC73, THAP9, MED27, SLC45A2, GIN1, NXN, SETMAR, PHOX2A, UBE2W, MGST2, KCNN2, SH3GL2, EDDM3A, PWAR5, CYB5R4, LRIF1, MCM6, CDH10,
SLC7A7, CDC27, USP3, CMPK1, ING2, TOM1L1, GABRA5, RRP15, KCNV1, TMA16, N4BP2L2, RASA1, CCDC121, HPS4, PKP1, TMEM33, ARFIP1, JMJD1C, ZFP37, KIAA0408, MTPAP, HSPA1A, AIRIM, ARIH2, SPG21,
PPARGC1A, ATAD2B, RNF7, CKAP4, RIC3, STK38L, AZF1, LGALS2, G3BP2, DLG2, UTP18, HAUS3, ZFP69B, CDC40, DPY19L1P1, RCOR3, BRINP1, H3C1, SMCO4, LRRTM4, CEBPB, SRPK2, COX7C, SEC24B, FERRY3,
TMEM267, COL4A6, GLIPR1, TRDMT1, ABCC10, METTL9, LRP1B, GABRB1, ZBTB6, EPHX2, ITGB5, BLZF1, ACTR2, PTEN, SUV39H2, ADCY2, STAG3L4, ARL6IP1, MRPS14, ZSCAN31, STK25, JAK2, RAD52, KDM5B, LIN7C,
RAB7A, HAUS6, CDH18, SGCD, KPNA5, PPFIA2, GLUD1, PMPCB, NUMB, DCLK1, FAM204A, MAGOHB, SFMBT1, LYZ

Set: BRD-K97128200
